3hr ethionine
Rattus norvegicus, Enrichr library TG GATES 2020

Set type: genes differentially expressed in rat or human cells and tissues after a compound
Resource: https://toxico.nibiohn.go.jp/english/

Genes (514):
Abca1 Abhd3 Abhd5 Acadsb Acot4 Acvr2a Adar Adipor2 Akap1 Akap11 Akt2 Alcam Aldh1a7 Ankrd27 Ankrd28 Ankrd33b Apol7a Arglu1 Arhgap24 Arhgap42 Arl4a Asap2 Aspm Tat Atl3
Atp8b1 Atp8b2 Atpaf1 Atxn1l B3galt4 B3galt6 B4galnt1 B4galt1 Bag5 Bambi Bclaf3 Bhlhe40 Blcap Brf2 Bub1 C13h1orf74 C15h14orf119 C17h5orf24 C1h19orf47 C1qtnf3 Cacul1 Caprin1 Cars1 Casp12 Cby1
Ccdc66 Ccdc71 Ccna2 Ccnb1 Ccnd1 Ccng2 Cdk12 Cdkn2aip Cebpb Cebpg Cep68 Cep70 Cgn Chek1 Cited2 Cldn25 Clic4 Cmya5 Cnot12 Cnot6l Cpap Crebzf Crls1 Crybb2 Ctr9
Cxadr Cyp7a1 Dcn Ddhd1 Ddx21 Ddx39b Ddx3x Dedd2 DENN2B Depdc7 Dhrs7 Dipk2a Dnaaf9 Dnajc14 Dnajc22 Dpysl4 Dscc1 Dsg2 Dtd2 Dtx3l Dusp7 Dyrk2 Edem1 Egr1 Eif2ak4
Eif4ebp3 Eif4g2 Enc1 Epb41l5 Ercc6l2 Eri2 Etfbkmt Eva1a Fahd1 Fam117a Fam222b Fasn Fastkd5 Fat1 Fbxl17l1 Fbxo46 Fermt2 Fgf1 Fgf21 Fitm2 Flvcr2 Fmo2 Fmr1 Foxa1 Foxo1
Foxp1 Frs2 Fsaf1 Fsd1l Fyco1 Gadd45g Galnt4 Gars1 Gas5 Gas6 Gck Gclc Gclm Gemin4 Gin1 Glyctk GM28035 GM44505 GM9833 Gne Golt1a Got1 Gpam Gpr146 Gramd2b
Grwd1 Gypc H2ax H4cl1 H6pd Hapstr1 Hcfc2 Hdac2 Hdhd3 Heca Hes6 Hexim1 Hey1 Hlcs Hltf Hmmr Hnf4a Hnrnpll Hps6 Hsd17b7 Hspb8 Htatip2 Iars1 Id4 Ifit2
Ifnar1 Igf2bp3 Igfals Igfbp1 Igtp Il33 Inhba Inhbe Inpp5b Inpp5f Ip6k2 Ipo5 Ipp Ireb2 IRGM1 Irgm2 Itga6 Ivns1abp Jun Kank2 Kbtbd2 Kctd6 Kdm5c Khdc4 Kif11
Kif16b Kif22 Klf15 Klf9 Knstrn Krcc1 Krt18 Lactb2 Lasp1 Lgals8 Lgr4 Lims2 Lmna LOC100910424 LOC100912151 LOC100912449 LOC102546784 LOC102550246 LOC102550606 LOC102554481 LOC102554630 LOC102555644 LOC684841 Lpar6 Lpin1
Lrrc8d Luc7l3 Lyrm2 Lysmd3 Mad2l1bp Mafb Magi3 Mal2 Man1a2 Manba Manea Map7d1 Mapk6 Mars1 Mbnl1 Mcm10 Mdm4 Me1 Med13 Meox2 Mettl18 Mga Mgat1 Mgat2 Mios
Mki67 Mmp14 Morc2 Mplkip Mrpl40 Mrpl49 Mrpl50 MUP8 Myh7b Myo16 Myo6 Mzt2 Nars1 Nbn Nckap5l Nectin3 Nek6 Nfe2l1 Nfx1 Ngrn Nit1 Nmi Noct Nploc4 Nsd1
Nsmce3 Nsun4 Nt5c3b Nufip2 Nup155 Nup62 Nusap1 Oard1 Onecut2 Orai3 Omd Osbp Osbpl11 Oser1 Otub2 P2rx7 P2ry1 Pank2 Papola Parp14 Parp16 Parp9 Pbk Pbrm1 Pdcd4
Pdk4 Per2 Pex5l Phf19 Phf3 Phf6 Pias2 Pigc Pik3ap1 Pim3 Pla2g4a Plin2 Plin3 Plpp6 Plxna2 Pmm2 Pnisr Polg2 Polr2m Polr3e Pop1 Ppat Ppm1d Ppp1r3b Ppp2r1b
Ppp3cb Prc1 Prim1 Prlr Prorsd1 Proser2 Prpf4b Prss36 Prxl2c Psat1 Psmc6 Ptbp3 Ptpn21 Ptpn3 Ptpn4 Ptrh2 Rab35 Rab3ip Rab43 Rabep1 Rad23b Raf1 Ramac Rarb Rarg
Rasd1 Rassf6 Rassf8 RBM12B1 Rbm14 Rbm33 Rbm48 Rbm5 Rcbtb1 Rcbtb2 Rdx Rffl RGD1559600 Rhbdd1 Rnf103 Rnf121 Rnf141 Rnf146 Rnf213 Rpp38 Rprd1a Rprm Rps6kb1 Rpusd4 Rragc
Rtn4 Rwdd3 Rxrg Sar1a Scly Sct Sdr42e1 Sds Sec16b Sec22a Senp6 Serpina3m Sfmbt1 Sfpq Sgf29 Sgpl1 Shcbp1 Siah1 Siah2 Slc16a1 Slc16a12 Slc22a23 Slc25a15 Slc25a32 Slc30a7
Slc34a2 Slc35e3 Slc38a3 Slc41a2 Slc45a4 Slc5a3 Slmap Sltm Smad2 Smc2 Smc6 Smg8 SMS-PS Snap29 Sorl1 Spag5 Spart Spatc1l Spink1 Spryd4 Sqstm1 Srsf5 Srsf6 Srxn1 Ssx2ip
St3gal6 St6galnac3 Stambpl1 Stk24 Stx2 Stx5 Stxbp6 Syncrip Tab2 Tacc3 Taf11l1 Taf13 Tars1 Tasor Tbc1d31 Tbcel Tent2 Tgm2 Thnsl1 Thoc5 Tjp2 Tmcc3 Tmem127 Tmem177 Tmem263
Tmem80 Tnfaip8l1 Tnrc6c Tom1 Tom1l2 Top2a Tor1aip2 Tor1b Traf6 Tram1 Tspyl1 Tspyl4 Ttc27 Ttc33 Ttc39b Ttc8 Tuba4a Tubb2a Tubb4b Tubb5 Txnrd1 Uba5 Ubap1 Ube2b Ube2h
Ube2q2 Ubr2 Usp8 Vps33a Wapl WDR20RT Whr1 Wtap Wwc2 Wwc3 Xiap Xpot Ythdc1 Ythdf2 Ythdf3 Zc3h11a Zc3h4 Zcchc24 Zfc3h1 Zfhx4 Zfp189 Zfp207 Zfp260 Zfp292 Zfp322a
Zfp329 Zfp386 Zfp455l1 Zfp618 Zfp629 Zfp639 Zfp652 Zfp672 Zfp68 Zfp846 Zfp958l1 Zhx1 Zkscan1 Zxdc
